# GSE210476 2 V 1 RUTAECARPINE HUMAN

Organism: Homo sapiens
Source: Enrichr library RummaGEO DrugPerturbations 2025
Set type: genes differentially expressed after treatment with a drug or compound
Resource: https://rummageo.com/

Down-regulated or lower (1071):
SPOCD1, LAYN, ZKSCAN4, NDC1, PCDHGC3, UGGT1, TMEM170B, LRBA, CLDN12, KIAA1210, MAGEF1, CHI3L1, COMMD2, CEP295, ADAM8, LASP1, ZKSCAN8, PPP2R5C, RAD17, EIF2AK4, FBXO45, CUL5, TMEM102, ZDHHC21, ADAP2,
SHC4, BCAS2, IMMP1L, SLC8A1, ARHGAP19, ATG13, YY2, CMIP, RPE, AGO1, NDUFAF6, C11orf16, MLEC, KNSTRN, TOX4, IGF1R, DNAJC24, SMG8, GNB1L, PCDH12, FIGNL1, SEC63, CRABP2, MAP3K5, ALDH18A1,
ADRA2B, TCHP, FGD5, FRMPD2, ZNF112, UBTF, TMEM267, RCBTB1, INTS8, ZNF225, ZNF780B, ZNF740, PARG, PIGR, KCNJ1, HMGXB3, IPO11, PRKD2, PET117, TRIM23, CAMSAP1, SMARCC1, CUX2, TMEM245, DPF1,
AQP5, LEPROTL1, SLC25A14, KRTAP11-1, SASH3, RPRD1A, ATP9A, NPHP1, KMT5C, DAAM1, TTI2, ADGRA3, CREB3L2, SAXO6, BORCS6, WDR12, ARHGAP5, TPTEP2-CSNK1E, ZNF366, SACS, JMY, TFB2M, PLXNB2, IPO9, ASPH,
ZNF74, CCDC134, ARHGEF17, SLC35B4, MBTPS1, GPC4, ANKRD36C, AFAP1L1, DPYSL3, EIF2B1, ZFTA, DNAJC12, TTC3, CNOT2, CMAS, TBC1D24, ATP11A, STT3B, EPRS1, TFAM, SLC29A3, OBSCN, ERLEC1, ADAM10, BLOC1S5,
FLG, TUT7, FMN1, DOCK3, DCUN1D5, BRAT1, CUL2, ERCC3, WIPI2, EEIG1, KIAA1143, TSC2, CEP76, RABL6, DOCK11, LIN54, KLHL29, PGRMC2, WDFY4, RNLS, FYCO1, LNPEP, GVQW3, UTRN, ESCO1,
PTPN4, OSBPL2, AP3M2, MZT2A, TATDN1, ABI3BP, APAF1, MFAP3L, SHQ1, CHAMP1, DOLPP1, PRP4K, PTPRB, IFT70A, SYNJ2BP, AK9, LGALS8, GMCL1, CEBPA, LMBR1L, SMYD4, GMNN, FEM1B, ATP11B, APPL1,
MORN4, EVI5L, TLR1, ZNF777, ZNF708, ZNF780A, HSD17B12, OPHN1, LMTK2, ABHD17B, TMEM177, ATP5MF-PTCD1, NIPAL3, TMCC3, PUSL1, KDM2B, GNRHR, DST, UBE2V2, NFATC3, ALKBH8, TM7SF3, SYT7, DCAF12, KLHL18,
SAMD1, SYN2, CAPRIN1, PROS1, NEMF, HPS3, CSPG4, SLC30A3, CCSAP, H1-10, APP, MTMR6, SNAPC3, ARFGEF2, RSPH3, ITGBL1, RNF20, SLF2, MRPL45, NHSL2, CCDC66, KLF16, AP1S1, SNURF, CC2D1A,
RALGAPA1, PIK3CG, ALG9, CEP97, SIKE1, UBE4A, DGCR2, HGH1, RINL, TMEM120B, PPCS, H2BC15, GSKIP, PIP5KL1, DIS3, ELP2, PPME1, TAF6, ADO, LRP8, TTLL12, SULT1B1, FLVCR1, FAN1, ZYG11B,
RAI14, ATG5, VCF1, ZNF133, SLC11A1, CCDC88B, TNRC6A, RAB9B, CCNY, MRPL19, MRPL58, ARHGEF35, DNAJB14, ITGA2B, CHEK2, NR1I3, IFT38, S100A13, CEP162, TRIM2, ZNF232, ACP6, FBXW2, ATG14, UGT1A1,
CHKA, WASHC5, FADD, FBXO38, TMEM45B, CD109, VPS41, ANKS1A, ZNF223, RELCH, GLRA3, ATG16L1, CFL2, TOP3A, TIPE1, HLA-G, MZT2B, GATC, TMEM94, GPC1, MUC19, FAM217B, ZNF711, KCNK6, CARMIL1,
RGMB, TERF1, MARF1, DENND5B, RPGR, PURA, RBAK-RBAKDN, MIGA1, ARHGEF12, GCNT3, CNOT7, RAC2, RNF44, GCC2, DDI2, SPATA2, ST6GALNAC4, ERAP2, NKRF, AP4E1, SLC6A9, ARMC1, EXTL3, LNPK, WNT11,
UGGT2, PIK3R4, SMCR8, COG8, ZNF546, ZNF653, ERCC2, TMEM106B, MPZL3, DBN1, HDGFL2, RFX7, FBXO46, RAB11FIP2, PICK1, PPP2R5E, GCFC2, PPY, GTF3A, SERPINI1, UBR7, ZAP70, VPS13A, NSUN7, TSEN2,
PITRM1, PPP1CC, LPP, ZBTB41, VPS36, NSD1, INIP, ASB7, RNF220, SREK1IP1, AFF2, MIMS2, MECR, UBR2, TMED1, POLR3F, CEP192, PSTPIP1, FKBP15, LDLRAP1, CCDC43, ZNF18, POLRMT, ARAP3, PRPH2,
RHOT1, ZMAT3, OR2M4, RRP12, TMED10, AKR7A2, CACNG2, ARB2A, ANAPC7, KRT18, TGDS, TRMT11, ZKSCAN5, CDKL2, TOB1, DNAJC18, PJA2, ARHGEF18, GLT8D1, FRS3, VPS33B, GTF2F2, FBXO28, CCND1, ARL6IP5,
POLR2B, SLC39A9, ARID4A, CCNH, PRMT9, ERI1, AHI1, DOK3, PROC, HR, NDUFAF7, PHF21A, SLC10A7, VGLL4, KCNQ5, NKAP, ZNF420, FAM162A, ZNF280D, NFXL1, FIBCD1, SMARCAD1, GABRB3, PYCR1, KLHL20,
ZNF260, SLC6A12, ERC1, BPNT2, SLC23A1, POLR2C, PLPP6, NPAT, WFS1, PIP4P2, UBTD1, EFR3B, MCUR1, PHF3, CCR2, SLC25A46, CIBAR2, WDR26, RALGAPA2, PIK3C2A, DOCK5, ATG2B, RETREG1, SNUPN, NUP210,
PRKAR1A, GRXCR2, OR2C3, VMA12, ZNF426, TMEM242, USP29, SPG11, MDN1, ATG4D, ACAP2, MIEF2, NAE1, GFOD1, NIF3L1, KLHL2, METTL13, UBA5, STARD7, MTREX, LRRC75A, ZNF573, ANAPC1, SGSM1, ABLIM3,
SEMA4F, TGFBR1, IGSF3, AKAP9, PRPSAP2, SLC7A6, SMIM22, CLNK, ACTN4, COL8A2, MRPS31, MANBA, HCCS, MCM3AP, SLMAP, MIGA2, CDC42EP5, ZNF714, ATAD2B, ZNF106, IFNLR1, DHX29, EHD3, RAB23, ARHGAP39,
DPY19L4, ZMAT5, RNASEL, CEPT1, DCAF8, CLIC6, KAT14, RRAD, CTNS, TTLL11, MAPK14, HERC1, COG2, XPO4, TFPI, C2CD3, PAQR3, BEX2, BOD1L1, GSPT2, SUSD3, RRP1B, LBR, RAB3IP, RPAP2,
ETAA1, PHF6, CAPN12, CRNKL1, NARS1, MMADHC, KLHL11, DHX33, TP53TG5, ITPRIPL2, TUBGCP3, HSF5, METTL15, SESN2, SUCNR1, PEX12, CLSTN1, CHD9, SUV39H2, ATP9B, CKAP5, DEPDC4, TSNAX, VPS53, EEF1E1,
AMZ2, KCTD18, SLAMF6, TECTA, KIF27, TSNAXIP1, MYEOV, PLXDC2, NOL8, ZNF525, RNGTT, SH3RF2, MBNL2, FAM86B2, GIMAP6, TBX21, METAP1, TIMM10B, RGCC, XYLB, SPATA13, FBXL20, CPM, DLEU7, APPBP2,
MRPS35, F11R, THRA, IRF2BP1, TCEAL4, USP46, CCDC25, LRRC58, UBXN2B, CRPPA, NUMB, ZSCAN30, TIMP4, ITPR2, PTAR1, ARHGAP45, YLPM1, TMX3, NCOR1, SETX, CSNK2A2, NAA16, ZMYM3, NTAQ1, SPOPL,
KLHL7, SLC60A1, GOLIM4, ATIC, SACM1L, DGKG, KCNN3, H1-0, MANSC1, UHMK1, VPS26B, CDC123, OXER1, SNTB1, EARS2, FBXO41, UFL1, NUP42, FAM135B, CHST11, SIGLEC15, NEK6, NFATC2, CERS1, FANCE,
MTR, SLC9D1, TTC13, SUZ12, C14orf93, TBC1D14, R3HDM1, DNAJC19, RAB11FIP5, INTS1, SMARCAL1, PIGX, PRKCA, MSANTD4, ZBTB7B, CYP27B1, RIMS3, TRIM61, ITGA3, BMS1, FYB1, STPG1, ZNF45, ZNF561, ANGEL1,
LIMD1, GRK3, HSPA14, CCDC85A, ZNF197, ANKS6, NRBF2, PSIP1, COQ8B, BCLAF1, KAT7, SKAP1, FBXL14, UBE2W, RALGPS1, ASCC1, STRN, UCK2, VWA8, ENTPD7, TWSG1, RCOR3, PACS1, BCL7C, SCOC,
SLC37A1, USP8, ZNF433, EXOSC7, VKORC1L1, B4GALT6, TWF1, ZNF737, SPPL2A, SFXN1, ATP2B4, LCMT1, NCKAP1, FAM20C, GPATCH2, HIC2, TP53BP1, GRK6, SNX13, ZNF286A, IFT54, MMP9, ERCC4, ROCK2, PTCD2,
ANKRD44, RHOD, ZBTB1, POLR3A, GALNT15, GOLGB1, INTS2, BTN1A1, RBM41, CNEP1R1, ZNHIT2, QSER1, PRTFDC1, RAB27A, ZER1, TMEM33, TM9SF2, OTUD7B, DCAF5, ARSK, TIE1, CEP78, MRFAP1L1, DGKZ, SPATS2,
MUCL1, RPRD2, ZBTB25, HEATR3, GTF2I, PSD3, BIRC6, SPRED3, NEK9, PSMD12, TOPBP1, MLLT11, CDK14, MYH15, BTRC, EEF2K, LRRC28, ATP6V1A, ZNF341, KCNH2, DCLRE1C, CACNB3, SLC30A10, QSOX2, GDAP2,
LCN15, PACC1, ITGAM, NAPEPLD, SCML4, MOAP1, DDHD2, PCBP4, BACH2, SNX30, ERLIN1, NAIF1, IGFN1, MEX3C, MBTPS2, MYBPH, DCSTAMP, MOSPD1, TNFSF14, OSBPL11, RCAN2, ZNF736, ZNF839, HLCS, SYCE3,
GAK, CFAP298-TCP10L, EMILIN1, TBL1XR1, IDE, MAP10, PIP4K2B, GUF1, PLB1, STAC, IL24, GLCE, TM4SF19, GPER1, MCU, NF1, TYW3, RHBDD1, USP44, CDC42BPA, SRRD, BCAT1, COLQ, PGGT1B, SLX9,
POLE3, NMNAT3, CREB3L1, MTERF1, EFL1, LPL, ZNF81, PCNT, TASOR, CFAP20, ZNF28, PIAS3, OSBPL8, COG6, ANKRD36, TNFRSF21, LIMA1, GON7, SPINT1, SPTAN1, TTYH3, FAM53B, PDE8B, QTRT2, PTK2,
GAS2L1, VPS45, MTPN, BBS5, KDM5A, LRFN4, CNOT6L, PLCG1, SPAST, ELMOD2, PRG2, EXOC4, GALP, MPZ, DNAJC27, TDRD9, SLC17A5, DNTTIP1, MRE11, CHD8, RAVER1, MTX3, MRPL30, WWTR1, KIF24,
NCLN, IL17RA, MINDY3, SLC25A38, KLHDC10, FCHSD1, FGD4, BMPR1A, RBFOX2, DNAL1, SEPSECS, THUMPD1, APBB2, ABHD15, KCTD9, ASXL2, TREML2, ZNF829, GNA11, SNRNP35, SYP, SIRAL1, SAA2, DDX49, HMGN4,
PLIN3, DBT, CCNG1, CAV2, DENND2D, REPS1, UBR1, ZNF510, FTO, MAP3K12, SLC30A1, HECTD1, SLC38A1, CELSR2, WDR7, TRIM54, SLC4A1AP, MTF2, TMPPE, LYL1, MRPS23, VPS51, MSL3B, XPO7, FILIP1,
COQ3, TRIM6-TRIM34, ZNF229, NOA1, SYNGR1, ERCC5, TSHZ1, FBXO21, BAD, DPP8, DNAJA4, AKR1B10, RANBP6, TRIAP1, BLTP3B, FNBP1L, PTPRR, PHKA1, B3GLCT, PSMG1, PTGR3, SLC67A2, MMP12, SCRN1, SPHK2,
GPAT3, C6orf136, TENT4B, DNAJC10, KIF21A, BCDIN3D, USP43, CTTN, LIPT2, LRATD2, FCHO1, TFCP2L1, ZNF174, STX7, SLC12A6, ARAP1, PREPL, NEDD9, ADAM33, RUVBL1, TBC1D15, ZNF836, COMMD3-BMI1, TSSK6, LANCL1,
ASIC4, SPRING1, RNF6, SLC6A4, RGS1, RHOBTB2, KIF2A, LY75-CD302, CNPY4, TEX2, TMEM41A, POLR3H, PDIA4, LCOR, THTPA, ATRX, TDP1, NCKIPSD, CC2D2B, SMIM15, MOB3B, CNTNAP5, ARHGEF5, KIF16B, SLC35D1,
FARSA, BBS10, XRCC1, KIAA1755, NAPB, MINDY2, PIK3C3, ANP32E, AGGF1, MED18, SORCS1, PABIR2, APBB1IP, ST20-MTHFS, TSEN15, GTPBP3, EFNA3, ZNF808, IFT70B, UTP18, TRAM2, C17orf75, SPNS1, TATDN3, POLR2M,
TLR6, CDC40, UXT, SHPK, DMAC2, ZNF823, FBXL4, RFC4, WRN, MAP3K14, RYK, PIKFYVE, SMIM10L1, FUZ, CADPS, TBCEL, EPS8L2, DHX40, TRPV6, RMDN2, RAB11FIP4, MLH3, DYM, FOXJ2, VAMP1,
PIP4K2C, SLC25A36, STON1-GTF2A1L, SLC25A40, SETD7, TTC5, CBX2, CIBAR1, LDLRAD4, PLA2G12A, SLC25A19, WDR41, LONP2, KIAA0586, GDE1, FBXO9, TMEM184C, GTF3C2, ZNF555, FANCB, EIF4G3, SLC26A4, PGM1, OCIAD1, VCL,
NR2F6, CYSTM1, ZDHHC7, ZNF417, SH3RF3, SMIM1, MINPP1, RANBP2, TRAPPC11, ZBTB33, TMEM209, HRK, FBXL5, DENR, MPV17L2, TVP23C-CDRT4, ASF1A, FURIN, ARHGEF16, ST6GALNAC6, SLC35E2B

Study: GSE210476
